# cystic fibrosis DOID-1485 mouse GSE3100 sample 1057

Organism: Mus musculus
Source: Enrichr library Disease Perturbations from GEO
Set type: genes differentially expressed in disease samples or models against controls
Resource: http://www.ncbi.nlm.nih.gov/geo/

Up-regulated or higher (342):
Saa3, Serpinb11, Ctse, Krt15, Cd300lb, Siglecg, Coro1a, Spink5, D19Ertd409e, H2-DMb2, Mybpc1, Tifab, Serpinb12, Abca8b, Fads2b, Sprr1a, Igh-VJ558, Pinlyp, Nlrc5, Cnfn, Krt4, Tnnc2, Apobec2, Cd72, Ccl8,
Fcer2a, Ltb, Smpx, Il1b, Mmp8, Aldh3a1, Ifitm6, Alox15, Btla, Wfdc12, Myh4, Tnni2, Serpinb7, Slamf9, Tbc1d10c, Retnlb, Krt13, Ikzf1, Gimap6, Ms4a6b, Asprv1, Tgm3, Slfn3, Ly6d, Jchain,
Itgb2, Irag2, 2300002M23Rik, Thy1, Spi1, Il12a, Lce3f, Sbsn, Mt4, Igkv6-14, Slit2, LOC433053, Ifi209, Defb4, Ngp, Nfam1, Lce1c, Blnk, Ms4a4c, Ighg2b, Slc11a1, Myl3, Ryr1, Mki67, Serpinb3c,
Wfdc17, S100a14, Cd274, LOC665506, Eno3, Tnfrsf17, Tnfrsf13b, Crct1, Ctss, Mrgpra2a, Kprp, Egr1, Ccr2, Malt1, BC100530, Clec4d, Cdsn, Nfkbiz, Trgv3, Trav9d-3, Sprr2a1, LOC100038947, Igkv8-30, Mzb1, Cd3g,
Hvcn1, Perp, Evi2b, Xlr4c, Psapl1, Rac2, Ncf1, Ncr1, Pou2af1, Igkv6-23, Bglap2, Slc28a2, Slfn4, Myh1, Rasal3, Card11, Adss1, Lilrb4a, Tyrobp, Cd22, Cd37, Dapl1, Gpr183, Camp, Hgf,
Myo1g, Col3a1, D830026I12Rik, Cxcr2, Lsp1, AU015263, Cybb, Klhl41, Hrnr, Igkv12-46, Myot, Itgal, Cx3cr1, AB124611, Asb7, Mgl2, Krt79, Lce1a2, Ear12, Gm94, Ptprc, Cd19, Lce1d, Stfa2l1, Slc26a4,
Cacng1, Ada, Itgb7, Slfn8, Sprr3, Prdm1, Ighm, Ctsw, Treml4, Sfn, Mylpf, Mmp9, Krt14, Sfrp2, Adgre4, Exoc3l4, Bank1, Gm11783, Lce3c, Lst1, Ccn1, Pla2g2a, Cd3d, D130062J21Rik, Lce1h,
Chia1, Calm4, Gja4, B230214O09Rik, Ly86, Mir142, Cysrt1, S100a9, Fos, Myl1, Gm19313, Gpr34, Serpinb3a, Prg4, Fyb1, Igkc, BC028789, Ear2, Sprr2a2, Pygm, Traf3ip3, Mybpc2, Csf3r, Pvalb, Fgr,
Cd207, Il7r, Endou, Tmem45a2, Cd5, Il36a, H2-DMb1, Them5, Crisp1, Stap1, Srsf5, Actn3, Pgam2, Tlr1, Arhgdib, Cxcr6, Ccr1, Cd8b1, A130071D04Rik, Igkv6-25, Rgs2, Retnla, Arg1, Cirbp, Rptn,
Cr2, Sema4d, 4833423F13Rik, Wfdc5, Prdm8, Lpxn, Zim3, Clec4e, LOC381765, Calml3, Fetub, Igkv9-120, Gimap3, Sash3, Pkp1, Cd68, Wfdc21, Klk10, Tlcd3a, Iglc3, Apobec1, Iglc2, Ckm, 1110002E22Rik, Lypd3,
Tmem182, Krt5, Pira1, Ncf2, Csta1, C3ar1, 6330407A03Rik, Lypd5, Gpr18, Acta1, Cd2, Cxcl12, Igkv15-103, Cyp26b1, Ptpn6, LOC100503297, Mptx1, Krt78, Ccl12, Myoz1, S100a4, Steap4, Tnnt3, Fam25a, Slfn1,
Cd79a, Glrx, Sell, Ptprcap, Spib, Clec4a3, Col6a3, Lce1i, Capns2, Lce1b, Trim29, Selplg, Dsc1, Fcrl1, Ccr6, Bpifa5, Sirpb1a, Lce3a, H19, Ighg1, H2-Ab1, Atp2a1, Rpl3l, Ripor2, Ms4a1,
Ier3, Fcer1g, Krtdap, Fabp5, Cd6, Ncf4, Cd48, Loricrin, Trem3, Igsf6, Blk, Gjb2, Cdh11, Neurl3, Alox12b, Itgam, Crabp2, Neb, IL1F9, Pla2g7, Lce1a1, Fcmr, Tlr13, Sptssb,
Ighg, Apobr, S100a8, Aox4, H2-Ob, Dmkn, Evi2a, Cd52, Igf2os, Sirpa, Lce3b, Cd79b, Lgals7, Elovl4, Teddm3, Myh8, Slpi, H2ac23

Down-regulated or lower (256):
Defa5, Plin4, 2210411A11Rik, Alb, Zmym1, Stk33, Pck1, Bambi, Slc38a4, Adamtsl4, Cth, Cyp2a5, Bex1, Ppbp, Defa-rs2, Rai2, Hspa1a, Rgs5, Dleu2, Cidec, Cyp2e1, Zfp954, Hspa8, Ackr3, Dusp1,
Amy1, Dnaja1, Cabcoco1, Tm6sf2, Spink4, 5730409L17Rik, Lpin1, Vil1, Orm1, Ackr5, Lgals4, Guca2a, Lyve1, Hecw2, Spa17, Insig1, Ifitm1, Chordc1, Cnn1, Clca4a, Vegfc, Rgcc, Cldn25, Fubp3, Dnajb1,
Tsc22d2, B230114P17Rik, Tsc22d3, Ccdc117, Krt20, Cyp1a1, Dnah6, Abhd3, Klf2, Adamdec1, Ctla2b, Coxfa4l3, Pla2g4c, Rasgef1b, Nppa, Cfap206, Rnf128, Phgr1, Zfp180, Mep1b, Chek2, Nnmt, Noct, Dmbt1, Spink1,
Esm1, Pigr, Slc7a9, Tent5b, Zg16, Nppb, Tmigd1, Zfp119a, Thoc2l, Hspa1b, AA986860, Clec1b, Ttc29, Zcchc10, Muc17, Gsdmc2, GM19586, AI661384, Myo1a, Gdpd1, Elmod1, Glycam1, Gm19710, Dnah7b, Gm19439,
Mns1, 6030422H21Rik, Ift56, Mup7, Csrp2, Slc10a2, Sertad4, Pf4, Zfp626, AI747448, Muc2, Defa22, Ctla2a, Ltf, Fbxo30, Map3k6, Aldob, Csrnp1, Prap1, Rgs18, Cxcl13, 2900001G08Rik, Tmem120a, Timp4, Reg3g,
Liat1, 9630019E01Rik, Reep6, Aoc3, Cdr2, Chad, Saa1, Cebpd, Bpifb1, Fam107a, Hbb-b2, Ca3, 5830408B19Rik, Cacybp, Met, Lypd8, AY761184, Sirt1, Cdh17, Gpat3, Klf15, Zfp7, Ephx2, Ift70a1, Cldn8,
Zbtb16, Fmo3, Apoa1, Fam220a, Naaladl1, Fabp2, Pex11a, Fabp4, Dnajb14, Reg3b, Per1, Phactr1, BB144871, Epop, Klhl2, H3c15, Tmem232, Prdx6, Grp, LOC100504952, 5830436I19RIK, Tmem45b, Pank3, Ccnj, Abcg2,
Dnai3, H3c14, Errfi1, Tmem252, Arxes2, Vip, Klf4, Csrnp2, Siah2, Agpat2, Ang4, Rhpn2, Otud7b, Ggt1, BC048546, Defa31, Nnat, Foxj1, Fcna, Tinagl1, Slc5a3, Scin, Cftr, Ddit4, Calcb,
Hspa2, Retn, Tnnc1, Sult1a1, Samd12, Idi1, Tle1, Meig1, Rsph4a, 1810010H24Rik, Bmp2, Naa16, Thrsp, Upp1, Ahsa2, Dpy19l4, Clec2h, Nrgn, Slc51a, Hsph1, Ces2b, Bpifa1, Ptger3, Caap1, Arrdc3,
Arxes1, Mia, Agr3, Cfd, Dync1li1, Fabp6, Leng1, Xlr3b, Macir, Zfp879, Defa29, Ces1f, Trarg1, Dll1, Cfap65, Npr3, Cdhr2, Itga6, Tstd2, Adrb2, A130038J17Rik, Mak, Igf2bp2, Ccdc85a, Taf3,
Actg2, Adipoq, Tff3, Defa24, Lgals2, Sult1d1

Study: GSE3100
